Organism: Homo sapiens
Source: Harmonizome dataset Tahoe Therapeutics Tahoe 100M Perturbation Atlas
Set type: drug perturbation
Association: gene-drug perturbation associations by differential expression of gene following drug perturbation
Measurement: gene expression by RNA-seq

Increased expression (100):
- AKAP12 (A-kinase anchoring protein 12)
- EFNA5 (ephrin A5)
- MYH9 (myosin heavy chain 9)
- FLNA (filamin A)
- PLOD2 (procollagen-lysine,2-oxoglutarate 5-dioxygenase 2)
- HNRNPA1 (heterogeneous nuclear ribonucleoprotein A1)
- PPP1R15A (protein phosphatase 1 regulatory subunit 15A)
- SAMD4A (sterile alpha motif domain containing 4A)
- VIM (vimentin)
- HIVEP2 (HIVEP zinc finger 2)
- EEF2 (eukaryotic translation elongation factor 2)
- HSPA8 (heat shock protein family A (Hsp70) member 8)
- LDHA (lactate dehydrogenase A)
- PLEC (plectin)
- ZSWIM6 (zinc finger SWIM-type containing 6)
- EEF1A1 (eukaryotic translation elongation factor 1 alpha 1)
- RPL4 (ribosomal protein L4)
- AHNAK (AHNAK nucleoprotein)
- ANO6 (anoctamin 6)
- SMAD3 (SMAD family member 3)
- NCOR2 (nuclear receptor corepressor 2)
- COL6A1 (collagen type VI alpha 1 chain)
- SPTAN1 (spectrin alpha, non-erythrocytic 1)
- NAV1 (neuron navigator 1)
- HSP90AB1 (heat shock protein 90 alpha family class B member 1)
- SLC2A3 (solute carrier family 2 member 3)
- RPS4X (ribosomal protein S4 X-linked)
- EIF4B (eukaryotic translation initiation factor 4B)
- STAT1 (signal transducer and activator of transcription 1)
- PRKCE (protein kinase C epsilon)
- PABPC1 (poly(A) binding protein cytoplasmic 1)
- ASAP1 (ArfGAP with SH3 domain, ankyrin repeat and PH domain 1)
- MGAT5 (alpha-1,6-mannosylglycoprotein 6-beta-N-acetylglucosaminyltransferase)
- APLP2 (amyloid beta precursor like protein 2)
- TLN1 (talin 1)
- EEF1G (eukaryotic translation elongation factor 1 gamma)
- GOLGB1 (golgin B1)
- NPM1 (nucleophosmin 1)
- RPS18 (ribosomal protein S18)
- SIPA1L1 (signal induced proliferation associated 1 like 1)
- PTPN14 (protein tyrosine phosphatase non-receptor type 14)
- RNF213 (ring finger protein 213)
- HNRNPA2B1 (heterogeneous nuclear ribonucleoprotein A2/B1)
- RIGI (RNA sensor RIG-I)
- SHB (SH2 domain containing adaptor protein B)
- ATXN1 (ataxin 1)
- TEAD1 (TEA domain transcription factor 1)
- ETV6 (ETS variant transcription factor 6)
- INTS6 (integrator complex subunit 6)
- SPTBN1 (spectrin beta, non-erythrocytic 1)
- ERRFI1 (ERBB receptor feedback inhibitor 1)
- ETS1 (ETS proto-oncogene 1, transcription factor)
- MPRIP (myosin phosphatase Rho interacting protein)
- DYNC1H1 (dynein cytoplasmic 1 heavy chain 1)
- TPM3 (tropomyosin 3)
- BNIP3L (BCL2 interacting protein 3 like)
- ARRDC3 (arrestin domain containing 3)
- RPL3 (ribosomal protein L3)
- DNAJA1 (DnaJ heat shock protein family (Hsp40) member A1)
- CANX (calnexin)
- ABL1 (ABL proto-oncogene 1, non-receptor tyrosine kinase)
- MACF1 (microtubule actin crosslinking factor 1)
- RPL7 (ribosomal protein L7)
- SP100 (SP100 nuclear body protein)
- EIF2AK2 (eukaryotic translation initiation factor 2 alpha kinase 2)
- TNIP1 (TNFAIP3 interacting protein 1)
- EHBP1L1 (EH domain binding protein 1 like 1)
- RPS2 (ribosomal protein S2)
- AGAP1 (ArfGAP with GTPase domain, ankyrin repeat and PH domain 1)
- AGO2 (argonaute RISC catalytic component 2)
- EIF4G1 (eukaryotic translation initiation factor 4 gamma 1)
- AHNAK2 (AHNAK nucleoprotein 2)
- FNDC3B (fibronectin type III domain containing 3B)
- PARP14 (poly(ADP-ribose) polymerase family member 14)
- TAC4 (tachykinin precursor 4)
- PFKFB3 (6-phosphofructo-2-kinase/fructose-2,6-biphosphatase 3)
- VEGFA (vascular endothelial growth factor A)
- BCAS3 (BCAS3 microtubule associated cell migration factor)
- MYOF (myoferlin)
- H1-2 (H1.2 linker histone, cluster member)
- GNPDA1 (glucosamine-6-phosphate deaminase 1)
- HMGA2 (high mobility group AT-hook 2)
- EFNB2 (ephrin B2)
- DDX3X (DEAD-box helicase 3 X-linked)
- TSC22D1 (TSC22 domain family member 1)
- AEBP2 (AE binding protein 2)
- NR4A3 (nuclear receptor subfamily 4 group A member 3)
- ITGA3 (integrin subunit alpha 3)
- CHD4 (chromodomain helicase DNA binding protein 4)
- NFATC2 (nuclear factor of activated T cells 2)
- KLF10 (KLF transcription factor 10)
- FAT1 (FAT atypical cadherin 1)
- LAMB1 (laminin subunit beta 1)
- CRIM1 (cysteine rich transmembrane BMP regulator 1)
- KIRREL1 (kirre like nephrin family adhesion molecule 1)
- KDM4B (lysine demethylase 4B)
- LAMC1 (laminin subunit gamma 1)
- FLNB (filamin B)
- SLC9A1 (solute carrier family 9 member A1)
- DDX6 (DEAD-box helicase 6)

Decreased expression (100):
TMSB10, MMP12, LSAMP, FTL, RPS6, DTNA, PLEKHA5, GAPDH, TPT1, RTN4, RPL35A, ADAMTS6, RPL37A, RPS19, EPB41L2, ACTG1, PTMA, MAP3K20, EGR1, ANXA2, PRKG1, PHACTR1, SRGAP1, RPLP2, UGCG,
HSP90B1, SLC8A1, WSB1, RPLP1, ITGB1, ADAM9, HAS2, KCNQ5, NF1, SBF2, YBX3, TXNRD1, HMGA1, ENKUR, MT2A, CD109, SPAG9, SMURF2, RBM39, NUP58, ELL2, JMJD1C, MAPKAP1, KCNMA1, CDH13,
KYNU, RPS12, PNISR, RPL31, RPS24, IGF2BP2, WDR45B, UBR5, PTK2, RPS3, PBX3, CNOT2, LIMCH1, SCD, NTM, CDK17, NUCKS1, CXCL8, WDR43, RPS13, VDAC1, ZNF292, GNAS, SAMD3, NDRG1,
PUM2, RPS29, RPL37, PSMD14, RNF145, GOLGA4, RPL26, QKI, KPNB1, ARID4B, NAMPT, ANK3, RPS21, EIF1, RPS25, AKT3, ALCAM, CALM1, RPS8, RPL36, ZNF207, ARHGAP18, RBMS1, SETD5, EXT1

Gene list: Elimusertib hydrochloride_LOX-IMVI
Elimusertib hydrochloride perturbation in LOX-IMVI cell line (Tahoe Therapeutics)
